SLC30A3
Homo sapiens, Harmonizome dataset LINCS L1000 CMAP CRISPR Knockout Consensus Signatures

solute carrier family 30 (zinc transporter), member 3.  (NCBI Entrez Gene Database, 7781)

Link: https://ncbi.nlm.nih.gov/gene/7781
Set type: gene perturbation
Association: gene-gene associations by differential expression of gene A following perturbation of gene B
Measurement: gene expression by L1000 assay

Increased expression (250):
KRT14 SCGB2A2 PEG10 GNAS SCGB2A1 XIC HSPA1A TFPI2 GOLGA8A PLAAT3 ARHGAP29 PROM1 G0S2 MMP1 SLPI APOD IFI6 ANXA1 IFIT1 TACSTD2 CXCL8 KRT7 KRT17 SGCE DEGS1
S100A2 LY6E ISG15 FABP4 KRT23 VTCN1 ADGRF5 SLC20A1 AMIGO2 HSPB8 GPRC5A IFI27 SAMD4A LIMCH1 THBS4 SCGB1D2 FN1 MX1 LAMB1 SRPX ASPN PLAAT4 ADIRF DKK1 SOBP
S100A11 NVL CYTL1 AMOTL2 THBS2 SCD5 GUSBP3 CSRP2 NOTCH2NLA MKNK2 JMJD6 REEP1 TNFSF10 TGFBR3 BBX SLC26A2 TWIST1 IFI44L CASP2 RGS16 PIP GADD45A TRIM29 IL6 RPS27L
FLRT3 CXCL14 SIX1 SCUBE2 CCNA2 PLAT MGLL POSTN MT1X IPO13 CRYAB TOB1 BASP1 TXN KCNJ16 HOXC6 PTN RGS4 SLC2A6 LAMP5 KANK1 MT1E DOCK9 BRD2 CYP4B1
AQP3 ADCY9 FGF1 SNAI2 ASAP2 TIMP3 SORL1 STK10 KRT5 PKD1P1 AHR ZNF721 ASS1 GOLGA8H NUTF2 CTSD TSPO IGF1R CITED1 CDH3 IER5 PLIN2 GPX7 MYO6 MPDZ
RIN2 SCPEP1 EMP1 TNFRSF10B FBXW12 KIF3A DTX4 DYNLL1 TUBB2B FNDC3B MRPS16 MXRA5 ZMAT3 GAS1 MSANTD2 PROS1 ATP6V1G1 KIF1A PCLAF ECM1 ABCA8 MAP9 CXCL2 PLXNA1 SEMA5A
ENOPH1 PRRG1 NFATC3 IGF2BP2 KLHL24 LHFPL6 PLK2 SNAPC1 WWC1 ZNF160 KIAA0040 CDH6 HOXC10 PLIN1 IFIT3 MCAM CYP1A1 TEAD1 MYO1B IRS1 C3 LDHB ADGRG2 TAC1 ATP1A2
NUP210 ALDH1A3 SPRY4 JMJD1C NOLC1 ZNF83 OSBPL10 MIR22HG PTCH1 SLC75A1 SERPINA5 FOXD1 LYPD1 TRIO PLEKHA5 PDGFC PXDC1 LRP8 E2F3 LRP4 CFB NPIPA1 RSAD2 SC5D LYN
MT2A ARMCX3 DDIT3 LGALS3BP NFIB RBMS1 PDZD2 RELN ADIPOQ SYNM PDGFRA PPP1R1A JAG1 NAV2 BCL3 OPHN1 ZNF423 ZC3HAV1 PLS3 S100A4 BEX1 PTK2B DMTF1 RAB9A LCP1
CSAD PLLP NT5E STK39 EHD3 HMOX1 RRAGC FAM13B PELI1 CRY1 CD9 IL17RB SLC35D1 HOMER1 PTPN13 NTM GDF15 CCNH HIP1R TMEM87A ZBTB10 ADAM8 WSB1 SETD6 VPS28

Decreased expression (248):
RPS4Y1, MMP12, SNCA, CD40, ENPP2, AKR1B10, CA2, TFF1, KYNU, HBD, EIF1AY, ALDH1A2, H1-0, MAP7, KDM5D, SLC6A8, AKR7A2, CLCA1, RNASE6, TMEM158, OLFM4, ALDH2, TADA2A, IMPA2, JCHAIN,
USP7, IGSF6, GSTT1, NTS, MAP3K5, ACP5, SELENBP1, ALAS2, AURKB, CDC20, ACP3, AKR7A3, CTSS, EREG, RPS5, CAPZB, PGD, ADAMDEC1, MPP1, ENO1, PAK1, CHEK2, IGFBP2, ENO2, HBB,
CXCL9, LGALS2, CD200, SELENOP, GLUL, BLVRB, QPCT, DEFA6, CPS1, AHSP, EPHX2, ELP5, SST, FABP7, IDE, ODC1, CD8A, FZD5, CD1E, SLC4A1, P2RY14, SI, SIRT3, FGL2, CD2,
PEA15, AKR1C3, BCL11A, KIF1B, CLEC4A, ACOT7, GCA, GNAO1, MYB, MYCL, DLGAP5, CSGALNACT1, CXCL11, FGFR3, SNRPB, SPINK4, AGR2, ZDHHC6, SLC16A1, SUB1, H1-10, ERAP2, ADAM28, GARS1, PDZK1IP1,
EPHB2, SKIC8, ATP5F1B, SPINT2, CYBRD1, IL7, RAD23B, PSMC3, TAL1, SLC47A1, PLAGL1, ANG, MS4A6A, BIRC5, GZMB, MOCOS, CASC3, MDFIC, UGT2B17, DACH1, PCSK1, SRSF1, TNIP1, GALNT12, CASP1,
DDOST, AARS1, CLEC10A, DNASE1L3, PHB2, IDO1, DEFA5, RANBP1, TLE4, KRT1, CHKB, NBL1, PLA2G2A, SLC25A11, RASGRP1, RNF167, ACTC1, REG3A, SLAMF7, TP53I3, IDH2, SRD5A1, XK, GDI2, CD99,
SELL, RAB25, PLBD1, PTPN22, GUCY2C, SERPINB9, SLC26A3, MARCHF8, CD1D, CRYM, GIMAP4, PON3, DUOX2, COG5, CLSTN1, MBD1, CCT4, GPX2, EIF2AK2, MYO1D, HYAL1, GPR37, SRC, PSMD3, UQCRC2,
CEP15, L1TD1, CA9, SPINK5, KDM1A, GPI, YME1L1, ALDH3A2, GJA1, CSRP3, HMBS, LSP1, CXCL13, GSTA4, TMEM14B, FOXG1, FCER1A, DHRS11, SLC37A4, IVNS1ABP, G6PD, CCR2, GIMAP6, ARRB2, MUC2,
IL15, LYZ, EPAS1, PRKCB, PALLD, GATM, C1QA, UQCRC1, PRDX2, TARP, SERPINE2, SIDT1, GIPC2, ARNT2, CD86, EPB42, ARG1, P3H2, RAB27A, WARS1, HYOU1, ACE2, RIMS3, PRKACB, ESD,
PSIP1, MAPK1, BCL11B, HEPH, DLK1, CPE, HDAC3, SPTSSA, RNF130, AKAP7, HMMR, MNDA, NRBP1, CPA3, MARS1, SULT1B1, GLOD4, LGALS4, TNFRSF1B, SLC17A3, ACTB, H2AX, UGT2A3
